# CPC019 HEPG2 6H-BRD-K35424586-10.0

Organism: Homo sapiens
Source: Enrichr library LINCS L1000 Chem Pert
Set type: genes differentially expressed after treatment with a drug or compound
Resource: https://clue.io/

Up-regulated or higher (54):
ABCA5, ABCA6, ADH5, ADI1, AKR1C1, ALDH1A3, ALDOB, ANAPC5, ANXA2P3, ATF7IP, ATXN2L, AURKA, BCAP29, BTNL2, C5, CA14, CACYBP, CARMIL1, CCNA2, CCR1, CCR9, CD40, COL19A1, COPE, DDB2,
DHRS2, EEF1D, EHMT1, EI24, ERG28, FLAD1, GATD3, GOLGA1, GP2, GULP1, HLF, HLTF, HSD17B11, HTR3A, IGFBP1, IGHM, IPO9, KDSR, KIF18B, LEPR, MATCAP2, NFIB, NPM1, NPRL3, NRP1,
PRDM5, RAD54L2, RASA1, TADA3

Down-regulated or lower (37):
C5orf22 PMP22 ATP9A DDX46 RFX5 HUS1 C11orf68 ARPP19 SMG7-AS1 CTNND1 NRIP3 DMTF1 PTPRC CNOT6 ASGR1 CEP350 TMEM109 CYP1A2 MVB12B HNRNPH2 CRIPT EAF2 LLPH EPS8 MYO1F
H2BC8 ADGRE5 FBXW10B DDX19A ABCG1 MRPL24 CDK10 IL16 AOX1 NRIP2 ATG12 HNRNPH3
